Vismodegib_NCI-H23
Homo sapiens, Harmonizome dataset Tahoe Therapeutics Tahoe 100M Perturbation Atlas

Vismodegib perturbation in NCI-H23 cell line (Tahoe Therapeutics)

Set type: drug perturbation
Association: gene-drug perturbation associations by differential expression of gene following drug perturbation
Measurement: gene expression by RNA-seq

Increased expression (100):
- AKAP12 (A-kinase anchoring protein 12)
- EEF1A1 (eukaryotic translation elongation factor 1 alpha 1)
- ZCCHC7 (zinc finger CCHC-type containing 7)
- ITPR2 (inositol 1,4,5-trisphosphate receptor type 2)
- TPM3 (tropomyosin 3)
- NPM1 (nucleophosmin 1)
- MACF1 (microtubule actin crosslinking factor 1)
- TAS2R14 (taste 2 receptor member 14)
- HSP90AB1 (heat shock protein 90 alpha family class B member 1)
- KTN1 (kinectin 1)
- ERO1A (endoplasmic reticulum oxidoreductase 1 alpha)
- MDGA2 (MAM domain containing glycosylphosphatidylinositol anchor 2)
- ERRFI1 (ERBB receptor feedback inhibitor 1)
- SNRNP200 (small nuclear ribonucleoprotein U5 subunit 200)
- RAD51B (RAD51 paralog B)
- ATXN1 (ataxin 1)
- TRIO (trio Rho guanine nucleotide exchange factor)
- HIVEP2 (HIVEP zinc finger 2)
- DOCK5 (dedicator of cytokinesis 5)
- YBX1 (Y-box binding protein 1)
- DST (dystonin)
- SAMD4A (sterile alpha motif domain containing 4A)
- GBE1 (1,4-alpha-glucan branching enzyme 1)
- GRAMD1B (GRAM domain containing 1B)
- CAMTA1 (calmodulin binding transcription activator 1)
- SLC4A7 (solute carrier family 4 member 7)
- ANKRD36 (ankyrin repeat domain 36)
- IMMP2L (inner mitochondrial membrane peptidase subunit 2)
- MDM2 (MDM2 proto-oncogene)
- PRELID2 (PRELI domain containing 2)
- RTN4 (reticulon 4)
- PUM2 (pumilio RNA binding family member 2)
- DYNC1H1 (dynein cytoplasmic 1 heavy chain 1)
- JMJD1C (jumonji domain containing 1C)
- KCNQ5 (potassium voltage-gated channel subfamily Q member 5)
- MARCHF4 (membrane associated ring-CH-type finger 4)
- EXOC4 (exocyst complex component 4)
- SFPQ (splicing factor proline and glutamine rich)
- SET (SET nuclear proto-oncogene)
- PCM1 (pericentriolar material 1)
- ENO1 (enolase 1)
- MKI67 (marker of proliferation Ki-67)
- MYH9 (myosin heavy chain 9)
- BBX (BBX high mobility group box domain containing)
- CSNK1A1 (casein kinase 1 alpha 1)
- KCNMA1 (potassium calcium-activated channel subfamily M alpha 1)
- RPL3 (ribosomal protein L3)
- FMNL2 (formin like 2)
- RBM33 (RNA binding motif protein 33)
- ANKRD28 (ankyrin repeat domain 28)
- CRIM1 (cysteine rich transmembrane BMP regulator 1)
- ETS1 (ETS proto-oncogene 1, transcription factor)
- OGT (O-linked N-acetylglucosamine (GlcNAc) transferase)
- BNIP3L (BCL2 interacting protein 3 like)
- WNK1 (WNK lysine deficient protein kinase 1)
- TEAD1 (TEA domain transcription factor 1)
- POLR2B (RNA polymerase II subunit B)
- RUSC2 (RUN and SH3 domain containing 2)
- SHB (SH2 domain containing adaptor protein B)
- ADAM17 (ADAM metallopeptidase domain 17)
- SMG1 (SMG1 nonsense mediated mRNA decay associated PI3K related kinase)
- TLN1 (talin 1)
- BTBD9 (BTB domain containing 9)
- ANP32E (acidic nuclear phosphoprotein 32 family member E)
- HDGF (heparin binding growth factor)
- SRGAP1 (SLIT-ROBO Rho GTPase activating protein 1)
- MNAT1 (MNAT1 component of CDK activating kinase)
- JAK1 (Janus kinase 1)
- CEP192 (centrosomal protein 192)
- ZNF148 (zinc finger protein 148)
- AGAP1 (ArfGAP with GTPase domain, ankyrin repeat and PH domain 1)
- RRM2 (ribonucleotide reductase regulatory subunit M2)
- ESYT2 (extended synaptotagmin 2)
- SCAF8 (SR-related CTD associated factor 8)
- RPL4 (ribosomal protein L4)
- COPA (coat protein complex I subunit alpha)
- LRP6 (LDL receptor related protein 6)
- PPHLN1 (periphilin 1)
- ACTN1 (actinin alpha 1)
- RASA2 (RAS p21 protein activator 2)
- SRSF4 (serine and arginine rich splicing factor 4)
- ITGA2 (integrin subunit alpha 2)
- NCAPG2 (non-SMC condensin II complex subunit G2)
- PPP3CA (protein phosphatase 3 catalytic subunit alpha)
- CCNL1 (cyclin L1)
- YAP1 (Yes1 associated transcriptional regulator)
- LRPPRC (leucine rich pentatricopeptide repeat containing)
- BIRC2 (baculoviral IAP repeat containing 2)
- ZBTB1 (zinc finger and BTB domain containing 1)
- NBPF15 (NBPF member 15)
- SYNCRIP (synaptotagmin binding cytoplasmic RNA interacting protein)
- PRKDC (protein kinase, DNA-activated, catalytic subunit)
- UAP1 (UDP-N-acetylglucosamine pyrophosphorylase 1)
- VMP1 (vacuole membrane protein 1)
- CKAP5 (cytoskeleton associated protein 5)
- LRRFIP1 (LRR binding FLII interacting protein 1)
- DNAJC5 (DnaJ heat shock protein family (Hsp40) member C5)
- WDR43 (WD repeat domain 43)
- SHANK2 (SH3 and multiple ankyrin repeat domains 2)
- TTC17 (tetratricopeptide repeat domain 17)

Decreased expression (100):
TFPI2 GAPDH TMSB10 RAB7A EGR1 STAT1 VIM PABPC1 TPI1 IGF1R RPLP0 DENND5B RIMS2 NFE2L2 PARP14 STC1 RPL35A VDAC1 FTL LOC102724023 RPL23 MYL12B NAP1L1 RPS24 RPS21
RPL12 CLIP1 DNAH14 GLO1 RPLP1 MYL12A GNB1 ZFAND3 CBX3 RNF213 MAP3K2 ARID4B CAP1 ARL6IP1 RPS4X NFAT5 MT2A GNAS ARID2 KLF6 PMP22 RIGI TMEM41B PNPT1 PRRC2B
RPL36A PFN1 H3-3B ATP1B3 BMPR2 S100A6 ZNFX1 RPL28 EML4 RPS25 DNAJA1 RPL30 R3HDM2 B2M ACTG1 EIF4G3 NEMF FLOT1 UBTF RPL8 STX8 MT1X KPNB1 PRH1 HMGA1
E2F3 RPL19 RBM39 BSG EHBP1 RPS5 RHEB RAD21 GSTP1 ANKS1B DHFR BPTF WNT2B RPN2 ARMH4 RPL32 HNRNPA2B1 RPL38 IER3 RPS23 PLSCR1 RSL1D1 GATAD2B SEMA4B KRR1
